Organism: Homo sapiens
Source: KnockTF
Method: differential expression after knockdown or knockout of a transcription factor or cofactor; direction is not given

Most changed genes, in the source's order (500):
LAMA2 PAWR SAG LOC100240735 LIN7A MUC17 CHRFAM7A GDNF DPYSL5 ABCA9 ATP6V1G2 NPC1L1 MYOF CACNB4 FRMD4B GSTM5 PHEX SLC16A10 PLD5 MAF INPP4B NRP2 CEMP1 FER1L6 TMEM119
PLXDC1 PTPRM DNAH12 ALPK2 SPMIP6 DGKI SIDT1 CDK15 RGL1 GOLGA6A ZNF135 MEFV DPYSL3 SORL1 ALOX15 H4C12 DTX1 B3GAT1 TNS3 NTRK3 OTOA TMEM108 TBC1D26 DENND2A FREM2
NPAS3 PSD3 CCN5 PRTG TMEM105 RAET1K CYP17A1 BMP7 PHF21B PPARGC1A FCRL5 FBN3 MATN2 CNTN6 MOG ASB2 CDH3 DNAH6 CBLIF INSYN1 KLK15 EYA2 OPRM1 SYCP3 RSPH10B2
AGBL4 GNAT2 ETS1 KCNQ2 C9 FCGR3B NRP1 PKHD1L1 CDH1 LMO3 ZSCAN10 CLDN2 SCHIP1 RAB3C JCAD HSF5 RBP3 NECAB2 ERMN SPAG17 ARSI SLC38A3 TSSK2 LIMCH1 CALCRL
KCTD1 EMX1 CLCA2 SYT8 UNC5D NRG2 B3GALT2 TUB A2ML1 PCDH7 ARMCX4 ZNF470 IL1RN RASGRF1 NID1 LRRC1 AMOTL2 CYP4F2 PSTPIP1 FHL1 GLI2 FOLH1 PLEKHG1 RAX HAVCR2
LPAR6 ARK2C SLIT2 SLC6A1 STEAP2 KIF6 ARNT2 CTNNA3 S1PR3 RPPH1 PGLYRP2 HLA-DRA MTUS1 COL2A1 TFPI2 ERC2 CHN2 BCAR4 VWF SEMA5A SLC4A9 TLX2 DPPA4 NLGN4X RSPH10B
A2M OLFML1 MUC6 MLLT3 GPR19 ANKRD44 FRZB RNASE4 ARHGEF4 UACA CCDC110 SLC36A2 LOC153910 NPR3 TRPM3 NHSL1 OLFML2A IL12RB1 USHBP1 PLCB4 WDR38 SLX1B ZFP28 ZSCAN5B CYP26B1
TLL1 JAG1 WNT5A MAGEA10 TRPM1 MMRN1 PPFIA2 ADAMTS17 SYT2 THNSL2 SHROOM2 PDE1C ZNF618 AR LPAR3 LINC02908 GPR62 CADM1 H4C2 TTC22 RUNX3 SCN7A LIPA RSPH4A GCNT3
SOX7 GREB1 CMTM7 SULT2A1 MIXL1 KCNMB2 DLL1 ZNF853 SPON1 MIR17HG PROK1 LRRC34 SLC9A7 PRPS1L1 PDZK1 SCARNA13 COL20A1 LOX FIBCD1 SLC25A27 PLA2G2F OLFML2B ATCAY ADAM18 PARM1
RXFP1 SLC26A9 ADAM32 PNMA8B HLA-L PCDHA10 PRSS1 IL1B PCOLCE2 TCEAL7 CHRM1 KLHL35 KLHDC7A EVC RASD2 XPNPEP2 CAMK2D PDCL2 AQP2 HRH1 F10 SLC12A8 CCDC68 PPP4R4 KLB
TTBK1 LGI3 GLOD5 HHIPL2 ME3 ALPK3 CHST5 PRG3 THRSP OXER1 CCDC141 LCK S100A14 SYCE1L PSG1 IRGC SPEM2 CRIP3 FOXC1 MSH4 SDK2 IGSF9B MMP9 GBP1 HOOK1
PARVG GPR84 GPR65 TUBA3E ADAMTS1 FGD5 BDKRB2 MYO7B GPR152 SCN4B SH2D4B CSRNP3 ZSCAN4 MRGPRX2 VGLL3 TMEM229A INMT SBF1P1 GAS2L2 IGFBP5 AP1M2 SYTL2 CD300C GALR2 TM4SF1
PSORS1C1 NTN1 SDK1 CNTNAP2 TRIM31 LY6G6C KCNMB4 DIP2C HAP1 ADCYAP1 GPR155 CBY2 PSG9 GOLGA6B ARSD SOX30 TGM5 ZBP1 SLC14A2 GLS2 PPP1R1A PLEKHG4B SH3RF1 DUSP2 HSPA12A
ELSPBP1 PNPLA1 RPLP0P2 HSD17B3 NECTIN4 FRMPD2 SCUBE2 CCN6 SGCB KCNQ5 FHOD3 THSD4 MEGF11 CLIP4 SRPX2 OTOF PSG8 PALLD RSPH6A ZNF474 KCNC2 GPM6B CHI3L2 MGAM EML5
PIPOX RBMS1 NAV2 CDRT4 SAMD13 RGS18 NOX5 KNDC1 BOLA1 DLX3 SEZ6L DDX25 FGF1 HOXC11 ARHGAP40 PPP1R1B ENAM SRRM4 BEST4 FBLN7 COL8A1 NTRK2 PLA2R1 PADI4 PM20D1
FZD6 NSG2 RNF150 P2RY14 OR2A4 ZBTB7C PRSS45P ZNF536 LOC100130950 RHEX CCL5 PPP3CA-DT POU5F1P4 MARVELD2 ZNF546 H2BC20P CHRNG LEFTY1 PGBD3 GAS7 TRIM55 CELA2A HRCT1 TBX15 TBX3
GJB3 S100A2 CST7 GCKR NOX4 SHROOM3 FRMD1 ZFP42 FAM180A H1-3 FITM1 NR2F1 PROC RND3 CXorf58 VIPR1 MS4A2 CEP170P1 RGL4 EYS TNNC2 P4HTM WFDC1 ATP6V0A4 UST
SYNPO2 LRRN1 GPX2 TRIM72 GPC6 CNTN2 TMEM220 PLA2G4E PCDHA7 IL6R IL2RB LRRTM1 CABP1 NEK11 COX7A1 TFF1 ZNF875 SGK2 TNFSF12 CLDN14 MAP1S BEST2 CBLN1 SLC46A2 RNF112
AFAP1L1 OR1F1 TMEM121B PTGER1 RMRP CNGA4 GNLY IRF5 GLB1L3 PDZD9 CAVIN3 WFIKKN2 CILP2 PPARG MALL ADORA1 ISLR2 APCDD1L LRGUK TMEM63C ATXN1 SLC9A9 ZIC1 LIAT1 USH1C
NXPH1 YAP1 EPHA1 RNF222 CEACAM19 GNRH1 RPH3A ABLIM1 LTBP2 TTC39C C8orf74 HECW2 GUCY1B2 ELF3 YBX2 CC2D2A H4C4 CHRNA3 PCDHA6 ESR1 SLC8A3 LHX2 PRPH2 OPRD1 MUC5B

Perturbed factor: TEAD4 (DataSet_02_40)
